Organism: Homo sapiens
Source: Enrichr library LINCS L1000 Chem Pert
Set type: genes differentially expressed after treatment with a drug or compound
Resource: https://clue.io/

Up-regulated or higher (79):
- PHKA1 (phosphorylase kinase regulatory subunit alpha 1)
- GNAT1 (G protein subunit alpha transducin 1)
- ELAVL4 (ELAV like RNA binding protein 4)
- PDGFRA (platelet derived growth factor receptor alpha)
- GMFB (glia maturation factor beta)
- PPP1R17 (protein phosphatase 1 regulatory subunit 17)
- IQGAP1 (IQ motif containing GTPase activating protein 1)
- ZSCAN12 (zinc finger and SCAN domain containing 12)
- CLIP1 (CAP-Gly domain containing linker protein 1)
- FLJ42627 (uncharacterized LOC645644)
- ETHE1 (ETHE1 persulfide dioxygenase)
- TLCD3A (TLC domain containing 3A)
- IGHM (immunoglobulin heavy constant mu)
- ZRSR2 (zinc finger CCCH-type, RNA binding motif and serine/arginine rich 2)
- NBR1 (NBR1 autophagy cargo receptor)
- WASHC3 (WASH complex subunit 3)
- BBS7 (Bardet-Biedl syndrome 7)
- CYP2E1 (cytochrome P450 family 2 subfamily E member 1)
- ZPBP (zona pellucida binding protein)
- HUS1 (HUS1 checkpoint clamp component)
- NKAPD1 (NKAP domain containing 1)
- CCL18 (C-C motif chemokine ligand 18)
- COPS8 (COP9 signalosome subunit 8)
- TFEB (transcription factor EB)
- DICER1 (dicer 1, ribonuclease III)
- CAPRIN1 (cell cycle associated protein 1)
- CHAC1 (ChaC glutathione specific gamma-glutamylcyclotransferase 1)
- REEP4 (receptor accessory protein 4)
- DSN1 (DSN1 component of MIS12 kinetochore complex)
- MT1G (metallothionein 1G)
- GRN (granulin precursor)
- PGAM1 (phosphoglycerate mutase 1)
- ZNF84 (zinc finger protein 84)
- ADH5 (alcohol dehydrogenase 5 (class III), chi polypeptide)
- SFRP1 (secreted frizzled related protein 1)
- BTF3P11 (basic transcription factor 3 pseudogene 11)
- ABCC6 (ATP binding cassette subfamily C member 6)
- TAFAZZIN (tafazzin, phospholipid-lysophospholipid transacylase)
- AASS (aminoadipate-semialdehyde synthase)
- BAIAP3 (BAI1 associated protein 3)
- C14orf93 (chromosome 14 open reading frame 93)
- ITGA4 (integrin subunit alpha 4)
- ABCC8 (ATP binding cassette subfamily C member 8)
- ANO10 (anoctamin 10)
- APOE (apolipoprotein E)
- ZNF839 (zinc finger protein 839)
- ZNHIT1 (zinc finger HIT-type containing 1)
- ABCA4 (ATP binding cassette subfamily A member 4)
- NPEPL1 (aminopeptidase like 1)
- DPYSL4 (dihydropyrimidinase like 4)
- EPM2A (EPM2A glucan phosphatase, laforin)
- NOSIP (nitric oxide synthase interacting protein)
- SYT11 (synaptotagmin 11)
- INTS9 (integrator complex subunit 9)
- CDKN1B (cyclin dependent kinase inhibitor 1B)
- MSX1 (msh homeobox 1)
- HMOX1 (heme oxygenase 1)
- PPP1R14B (protein phosphatase 1 regulatory inhibitor subunit 14B)
- NCR3 (natural cytotoxicity triggering receptor 3)
- PTN (pleiotrophin)
- ZNRF4 (zinc and ring finger 4)
- DNMT1 (DNA methyltransferase 1)
- MEIS3P1 (Meis homeobox 3 pseudogene 1)
- GFRA3 (GDNF family receptor alpha 3)
- CNOT4 (CCR4-NOT transcription complex subunit 4)
- GADD45B (growth arrest and DNA damage inducible beta)
- ZNF93 (zinc finger protein 93)
- MTMR7 (myotubularin related protein 7)
- IL22RA1 (interleukin 22 receptor subunit alpha 1)
- POLR1HASP (POLR1H antisense, pseudogene)
- ZP2 (zona pellucida glycoprotein 2)
- ADAMTS8 (ADAM metallopeptidase with thrombospondin type 1 motif 8)
- MAP2K2 (mitogen-activated protein kinase kinase 2)
- MELK (maternal embryonic leucine zipper kinase)
- LGALS8 (galectin 8)
- COLGALT2 (collagen beta(1-O)galactosyltransferase 2)
- TCP11L1 (t-complex 11 like 1)
- MPP3 (MAGUK p55 scaffold protein 3)
- HTR2C (5-hydroxytryptamine receptor 2C)

Down-regulated or lower (23):
ABHD2, ADA, ADAMTS7, APEH, ATF1, ATF7IP, ATP2B1, ATP6V0E2, ATXN10, BAIAP2, C6orf62, CALU, CAPZA2, CLINT1, CNKSR1, CNTNAP2, GAS2, GDPD5, GRB10, HNRNPH3, IL16, LSR, MYO1F

Set: CPC001 PC3 6H-arp 101-10.0
